Set: LJP006 SKBR3 24H-KIN001-043-10
Species: Homo sapiens
Database: Enrichr library LINCS L1000 Chem Pert
Set type: genes differentially expressed after treatment with a drug or compound
Resource: https://clue.io/

Up-regulated or higher (84):
HSP90B1, SLC4A4, TCEAL9, ECPAS, CYP51A1, CTSL, JADE2, CANX, FKBP11, TIPARP, ASNS, SCD, HMGCS1, MAGEA4, STC2, MFAP5, RHOBTB3, PCK2, GNAI1, GPC3, XPOT, ALG5, SQSTM1, SLC3A2, TRMT1,
SLC7A11, DDIT3, FAH, GCLC, DHDDS, NEAT1, PDE1A, PYCR1, TRIM16, EIF4B, SSR3, YARS1, PTP4A1, PCDH9, ABCB6, DDIT4, AKR1C2, TTC3, BEX3, CAPRIN2, CYP1B1, DMBT1, ERAP2, FADS1, SLC39A8,
PELO, NQO1, AK4, NPR3, STK39, BHLHE40, LTF, PIR, AP3D1, MPHOSPH8, CFB, NUCB2, AARS1, PRDX4, MSMO1, RXYLT1, GAA, AP2B1, DDX17, INSIG1, ODC1, PHGDH, WARS1, IFITM1, N4BP2L2,
NTRK2, CCNE2, ESF1, PSAT1, GDF15, ALDOC, PRDX2, HMOX1, PSD3

Down-regulated or lower (141):
ADGRG6 ALDH2 APOBEC3B AQP3 ARHGAP29 ARID5B ASPM ASRGL1 AZGP1 BAMBI BBOX1 BCL6 CAMK2N1 CAPG CARHSP1 CAST CCL2 CCN2 CCNA2 CD200 CD24 CD44 CDH2 CDK1 CDK19
CDKN3 CEACAM6 CENPA CEP15 CKS2 CLDN3 CORO1A CRABP2 CRIP1 CRIP2 CYP4B1 DAAM1 DDX3Y DEPTOR DLGAP5 DYNLRB1 EFHD1 EMP2 ENSA ERBB2 FGFR3 GAS1 GINS2 GPD1L GRB7
GSTA1 H2AX H2AZ2 H4C3 HACD3 HEBP2 HMGB2 HMMR HNMT HOXA5 HSPB1 ID4 IDH2 IGHM INHBA INHBB JCHAIN KIF20A KLHDC2 KLK5 KRT15 KRT23 KRT5 KRT8 LMCD1
LRP10 MARCKSL1 MSL1 MX2 MYL12B NDRG1 NEK2 NELL2 NET1 NNMT NRGN NUSAP1 PBX1 PCLAF PDGFD PODXL POLR2K PRKCD PTTG1 RAB15 RAB31 RALB RBP1 RFX5 RGCC
RPA3 RRM2 S100A10 S100A13 S100A4 S100A9 SCGB1A1 SCGB2A2 SDC1 SDC2 SERPINB3 SERPINE1 SLC25A24 SMARCD2 SMARCE1 SMC4 SNRPB SORL1 SOX17 ST6GAL1 STMN1 TACSTD2 TBC1D1 TFAP2C TFF3
TGFB3 TMEM50A TMSB15A TMSB15B TNFAIP6 TOP2A TPM1 TRIM2 TSPAN13 TUBA1A TWF2 UCP2 VAMP8 VTCN1 XBP1 ZWINT
